Set: endometrial cancer DOID-1380 human GSE17025 sample 843
Species: Homo sapiens
Database: Enrichr library Disease Perturbations from GEO
Study: GSE17025
Set type: genes differentially expressed in disease samples or models against controls
Resource: http://www.ncbi.nlm.nih.gov/geo/

Up-regulated or higher (305):
PABPC1, RPS3, H2AZ1, LAMP3, STARD7, MEST, DSP, FTH1P5, YTHDF1, ATP6V1A, TUBA1A, HMGB2, MT-CO1, IFIT1, ACTR3, IGFBP3, HSP90AA1, TOP1, ARL6IP5, PSMA6, ATP5MJ, HLA-DRB1, NAA50, COL4A1, RPL8,
ADAR, F11R, ODC1, PTP4A2, TFRC, MAPRE1, PSMA1, RNF183, UBE2H, RPL22L1, IARS2, YWHAB, ENC1, RBBP7, UQCRC1, SLC38A1, B2M, PI3, PRDX1, RPLP0P6, KPNA2, DEPTOR, RAB10, LRIG1, HNRNPAB,
CD24, MTHFD2, FXYD3, CEBPB, YWHAQ, SPCS2P4, PDIA3, HLA-DRB5, PDIA6, TSPAN13, MAGEA6, CYP4X1, CXADR, NDUFS5, MIR1244-3, EIF4H, ASS1, MRPS24, SLC25A5, PGAM1, TAC1, GAPDH, RSAD2, FBL, S100A2,
SLPI, AP1S2, PSMC1, TUBA1B, SPCS1, ZNF423, ELOF1, CDH1, CD63, SOD1, ABRACL, LGALS3BP, RAN, GPX1, CYFIP1, PTMAP5, GARS1, PERP, MSN, SMS, KPNB1, PDLIM1, RAB5IF, TUBB, CALM1,
COXFA4, NCOA4, MTIF2, ENO1, OSTC, ZMPSTE24, FOXC1, MT-ND2, CCT3, CD9, NDUFB9, OLFM4, HSPB1, HLA-A, NAE1, DCAF6, PARK7, CYCS, PSMB5, CRELD2, CTHRC1, LTF, PPIC, CD47, COX5A,
SDCBP, ARF4, CMPK2, PIGR, HMGB3, TUBA1C, CDC123, NDUFA12, XPOT, PPIA, NHP2, HIGD1A, HSP90B1, HLA-B, YBX1, HEY1, GDI2, CCT5, MAL, SEPHS2, SNRPB, H2AC6, ATP5F1C, PABPC3, KARS1,
ADD3, MRPL3, RTRAF, UCP2, TPI1, VDAC2, CKS2, SLC26A2, MMADHC, NQO1, PCLAF, PSAT1, HNRNPA1L2, ARF3, ANXA2, YWHAG, MT-CO2, SLC26A7, GPI, IFITM1, EIF2S2, APP, ATP5MK, SUMO3, KRT18,
LYPLA1, SEL1L3, SPP1, PPA1, ARL6IP1, CSDE1, SET, EPCAM, CCNB1, SRP9, FLRT3, PLS1, HNRNPA3, NDUFB5, PIK3R1, LGALS3, SNRPD3, RBM4, WARS1, ALDH9A1, ALDOA, P4HB, NOLC1, CSNK2B, SERBP1,
S100A8, VAV3, HLA-C, FABP5, AHCY, ISG15, RPN2, GGH, SNRPG, NUSAP1, MGST2, MIF, TAX1BP3, TM9SF2, NPC2, B4GALT5, H3P6, STAU1, ARPC2, NME1, LRBA, MKNK2, RHOU, CCT2, ZWINT,
H4C3, SFN, AGL, DYNLL1, ATP5PB, GTF3C6, BST2, ECHS1, TMSB10, MARCKSL1, RAC1, MAGEA3, HSPA8, IRF2BPL, LDHA, IFI30, LDHB, PSAP, EIF3CL, CXCL14, CDK2AP1, RCC2, SERPINA3, SOX4, NUCLEOLIN,
TRIAP1, EIF4A1, PPP1CC, ERH, GGCT, HDGF, FTH1, DYNLT1, ATP1B3, BLCAP, CFL1, NDUFS6, HSPD1, CCT6A, CCDC6, PRAME, SERPINH1, KANK4, NCOA7, ZIC2, TACSTD2, SLC25A3, ENOPH1, EIF2AK1, RPF2,
MELK, SLC25A6, PSMA4, LAMP1, PPIB, HNRNPC, PCP4, CCT7, ATP5F1B, PGK1, LEFTY1, KRT6A, UBE2L6, IFITM3, NME1-NME2, JPT2, SMIM15, MT-ATP6, UPK1B, DDX21, MT-ND4, RRM2, ACTB, TGFBI, CBX3,
HSP90AB1, YWHAZ, ANXA1, ATP5F1A, DKK1

Down-regulated or lower (295):
PROM1, FMOD, ENPP2, MYADM, NDNF, ANXA4, PGR, MICU3, CNTN3, GAS6, SLTM, ZFP36L2, ID3, TGFBR3, FYB2, FAU, VPS51, RPL32, GOLGA8H, RESF1, UCA1, MALAT1, SPSB3, SLC47A1, RBM39,
CMTM6, NBPF14, AMIGO2, PAN3, TCERG1, SCGB1D2, PI4KAP1, TCEAL4, NR4A2, RSRP1, METTL3, FOSB, RPSA, WASH3P, GPX3, ADGRG2, TCIRG1, RPL17, MSX1, RPL39, GABRP, RPL27, KCTD12, OGT, SACM1L,
RPS15A, DUSP2, RPL34, IRS1, TMEM101, PKDCC, DDX17, RPL14, ANKRD36B, COL1A2, SRSF2, TST, ELP3, RPL15, PABPC4L, RPL13A, RPS28, SRSF7, RPS16, RPS27, PKD1P1, C2CD5, PFDN5, ITGAV, MICU2,
CCN2, RPLP1, RPL23A, SCML1, ZRANB2, SRSF5, PDGFRA, PCDH18, CDIPT, RPS14P3, PAM, RPS24, LOC100505650, BEX3, SOX17, TMEM200A, FAM156B, ANAPC4, ARGLU1, WASH2P, RASD1, RPL22, LINC00621, RPL35, EGR1,
BTAF1, ACAD11, ATRAID, PNISR, TCF4, NBPF15, TXNIP, SCGB3A1, TAF1D, APCDD1, ADAMTS8, CRYZ, STX18, RPS8, GOLGA8A, FOS, BEX1, DUT, MTLN, GABARAPL1, SGSM2, ERRFI1, RPS27A, TMA7, CIRBP,
SFRP4, MAT2A, RPS13, RPL37A, CDC16, MMP7, PLPP1, NBPF10, IER3, PLAGL1, REV3L, THAP9-AS1, RPS5, RPL21, KLHDC2, IGFBP7, RPS17, RPL10A, ID2, ZNF83, LOC100131564, LUM, PAMR1, SKP1, JUN,
LOC100505776, EXOC1, GOLGA6L5P, C12orf57, ACTA2, PAPSS1, LIMS3-LOC440895, HERPUD1, RPL27A, PTTG1IP, D2HGDH, COL3A1, AMT, RPL3, ST3GAL5, TFPI2, GGA1, RPS11, SDR39U1, WIF1, ARMCX6, RPS4X, TSC22D1, CTSF, SF3B1,
NSUN5P2, RPS29, MTCH1, NSA2, NDN, RPL11, DCN, NBL1, CD81, HOXB3, RPL9, SAT1, DUSP1, PGRMC1, RPL7, VIM, MYLIP, XIST, MRFAP1, ANAPC5, MAP3K1, FAM169A, MAFF, RPS18, MMP26,
SRSF6, PILRB, ADA2, KHDC4, SIDT2, ID4, RPS25, CTSH, MIR23AHG, COL27A1, NOP53, RGPD8, CSRP1, SMAD9, RPS20, CENATAC, RPS23, ZNF266, RHEX, CCNL2, OSR2, PGGHG, DYNC1I1, LUC7L3, RPS3A,
NOTCH2NLA, BCAT1, LIMS3, WDR82, ASRGL1, EEF1B2, RBM24, RPLP0, AMOTL2, SHLD2, RGL1, NACA, HNRNPA1, RPL24, FAM8A1, C19orf33, IFT20, TPT1, SPATA20, SPARCL1, NTN4, RPS21, CLK1, RPL31, RPS14,
RNASET2, ID2B, UBE4A, RPL30, MATN2, HMGN3, GPRASP2, SCGB2A1, PRNP, PEG3, ACSL5, GBE1, RPS9, NISCH, RPL13, GASK1B, SRSF11, OFD1, RPL19, SELENOP, RPL41, ZFP36, IL1R1, THUMPD1, H3-3B,
TPM1, KIZ, F3, MORF4L1, RPL5, SGK1, ANXA3, CCN1, HUWE1, CDK5RAP3, ELAPOR1, HNRNPH1, TOMM7, EEF1A1, ENOSF1, ITM2B, SNHG6, SEC62, UBB, CLU
